Organism: Homo sapiens
Source: Enrichr library RummaGEO DrugPerturbations 2025
Set type: genes differentially expressed after treatment with a drug or compound
Resource: https://rummageo.com/

Up-regulated or higher (1437):
VASN, GRB10, ATG2B, IKZF3, ARTN, RNF187, SYT17, SPG21, ZSCAN20, ADAMTS15, APPL2, PATJ, SPIRE1, RPL4, VAV2, TENM4, RNF103-CHMP3, CCDC191, SMIM14, DAAM1, ALS2CL, FAAH2, KRT17, PXK, PSAT1,
OTUD1, DNASE2, BLOC1S1, SYTL5, RPL32, CARS1, PRPF40B, RABGAP1, RNF185, SMAP1, VPS8, RIPK1, MIA3, SLC1A4, DSPP, MAP3K4, LCA5, ZNF862, PRRT2, CCL2, ZFP14, KCNA7, CPM, EMC10, CD24,
MSRA, SYNE2, NLRP4, SCAPER, GGT7, RTN3, GANC, JAK1, ZNF736, KALRN, ALKBH2, ITGA4, PCK2, FAM161B, MAPRE2, MYO5B, GAS1, LMO1, DCAF12, ZIK1, RPL6, CADM4, ECM2, CPE, IGFBP6,
TSPAN31, SLC12A6, MAGED2, SLC7A5, IGFBP3, NPTXR, SEL1L3, USP6NL, COL16A1, RETREG3, RGS3, NFE2L2, PRPF38B, ISL2, GNG4, SMARCC1, COPG2, MMAB, ADI1, MMP28, RGMA, HCAR1, PCLO, GSE1, CDK19,
SKAP2, LRRC28, TPM1, HCAR2, TRIM29, ADAMTS13, PYM1, SYBU, EEF2, ZNF506, CCNJL, GLUL, CTTNBP2NL, NFKBIA, FANK1, ABHD2, PTPRU, ANO8, CRABP2, ARID5B, UGT1A6, TMEM8B, VPS41, POGZ, BNC1,
NOP53, RHPN2, NACA, WNT4, C2CD5, ZNF740, GLB1, GPRC5C, ASB8, DCST2, DMPK, IVL, GCNT1, PCGF3, ANKRD34B, CFAP44, TNNT3, ZNF572, ERBB2, CASP2, H6PD, EDEM2, UBXN10, PHYKPL, EIF2AK4,
RIMKLB, CD55, ZDHHC11, TMEM184A, GLI2, XPC, CACNG6, SSBP2, KLHDC2, ARSI, DCAKD, TRIM6-TRIM34, GABRE, CUL7, RPL10A, ALDH3B2, OTULINL, CHAC1, PCBP2, CBX5, NSD1, YLPM1, TRIM4, CTNNA1, GMPR2,
GLMP, SH3RF2, EGFL6, MTMR10, CYP2S1, RBP1, PLEKHG6, RPL12, SPATA7, ELF3, ELFN2, KDM6A, STARD5, RABGAP1L, CCDC57, SLC35A1, SH3PXD2B, RALGAPB, ALDH3A2, TRPM4, PITPNM3, PRKD1, EPHB3, SAMD12, NIPSNAP3B,
TSC22D1, SPIN3, SCAMP5, PLPP1, LMOD1, CYP4F12, ASS1, TSHZ2, MACROH2A2, ERV3-1, TCF12, PPL, CD9, GAL3ST4, FUT2, KIF13A, BMF, UGT1A1, IDUA, USP8, SLC7A11, R3HDM2, SDC3, TNNT1, MEIS2,
LTBP1, DTX3, STK38L, APBB3, SMAD7, SPTLC2, KDM5B, MINDY1, MBD5, KDM3B, EIF4A2, JDP2, STK4, CHD6, SLC45A4, FAR2, DUOX2, MAPT, ZNF627, THNSL2, GSTK1, MCM5, SYT1, SDK1, TTLL3,
GRHL2, SUMF2, TGFB3, RNF19B, AREL1, C6orf89, DENND3, PARP16, KLF3, HMCN1, CUL9, HIBADH, NKX2-1, TLCD2, FGFR3, LMBR1L, OGA, NIPSNAP1, TSC22D3, RANBP17, SLC6A9, FRAT1, PTPN13, ZNF738, VANGL2,
COL17A1, SIN3A, C14orf93, FECH, TRAPPC9, RPS11, NR3C1, TMPRSS13, HR, PLEKHA7, SCD5, BACC1, PPARA, DAPK1, C1QTNF3, METAP2, RSRP1, PLPP6, NCOA7, CYP1B1, TOGARAM1, ZNF429, ACOT13, PGAP3, ARHGEF5,
ECHDC2, CCNL2, HEG1, CNTRL, MSRB3, SPG11, GABARAPL1, MAP2K6, ATF3, VTCN1, TLR5, MTHFD1L, RPS16, OLR1, WDFY3, BCL11B, HIF1AN, ATF4, PRICKLE1, CFAP73, ZNF618, VPS35L, ANTXR1, SPATS2, EIF3D,
RPS6, MYCBPAP, ALDH3A1, WASHC5, TSTD2, CSDC2, TOM1L1, HTRA1, FGF21, TTLL11, SERPINB13, HSPB8, ELAPOR2, CDK5RAP3, CBFA2T2, EIF4B, COL1A1, MTHFD2, COL5A2, DCAF5, ZNF629, MKRN1, TAX1BP1, HNRNPA0, CASK,
GABRA3, NBDY, DDIT3, GREM1, TRAT1, LRRC75B, GRHL3, XG, NIT1, CTSB, PBX1, NREP, SLCO3A1, LRATD2, CLSTN3, SMARCD3, FAM13B, MYO7A, STON2, LHPP, HACD4, RPL14, IL18, BTN3A1, SOAT2,
ABL1, ROBO1, SCN9A, DNAAF11, APH1B, KRT16, SORL1, SOX2, ST6GALNAC2, CEL, TMEM42, AJUBA, PRDX5, KCNK5, SARS1, PPIE, ARNT2, RAB5B, NIPSNAP3A, SIPA1L2, MFGE8, RPL18A, ABLIM1, ABHD4, VSIG2,
ULK1, AP5B1, SETD5, WDR83, CITED2, AQP3, TRPM2, TNRC6C, RAB11FIP4, FGF11, FYN, CPEB2, ZNF76, CORO6, SNRPN, ZNF362, PHACTR3, MGST3, ZNF558, ANKMY1, NHLRC1, OPTN, ZNF333, TTC14, BTBD9,
ZNF701, CCDC88B, FBXO32, S100A14, RPL37A, SIX1, TTC23, ZNF623, MTHFR, BCL2L13, ZMAT2, TOP6BL, ZNF226, TXNIP, DLK2, BLTP3A, BBS4, CADM1, ZNF3, ERC1, ACSF2, SLC25A29, IGSF9, COLQ, PCDHGB2,
RBFOX2, ZNF227, ABHD17C, DACT1, PPP2R2B, BICRAL, PCED1B, SETDB1, H2AC25, HRK, BCL11A, TP63, BTG1, CACNB3, VILL, NTN4, SPATA20, KRT6A, NTF4, TMED3, MEX3B, LINGO2, DHFR2, NKX2-8, CSPG4,
ABCG1, CDC42BPA, DUOX1, NBPF1, PRSS16, EPSTI1, CES2, CSTA, ANXA9, SMAD3, PRRC2B, TP53, MFSD6, DAZAP2, KLK6, KHNYN, CPSF1, CTNND1, LRRC3, INPP5J, TTC17, GOLPH3L, TIAM2, TP53I11, LURAP1L,
RPAIN, C1R, TP53BP1, FOXO4, PARP4, PRR14L, EPHA4, HERC2, ZNF844, ULBP1, HEATR6, STK38, ACAD10, MMP7, PCBD2, ANKRD6, FAM124B, AP3B1, APOL2, MYLK, PNMA8A, ST6GAL1, FBLN2, DDB2, MMACHC,
ATP9A, PRDM4, NEK9, TRAK1, SPECC1, NOTCH3, BMPR1A, PLAAT3, VSIR, SGSM2, HIVEP2, RNPEP, OVOL1, RBMS3, ERBB3, DUSP16, MXRA5, COPZ2, MAP1B, KMT2D, CDH15, SSBP3, CNTNAP2, FGD6, C1D,
RPL17-C18orf32, DAND5, OTX1, COL27A1, ACVR1, REL, NHSL1, MOCOS, PLEKHG2, SYT12, PRAF2, OLFM4, MT1A, SYT7, HOXA5, SIRAL2, NSMCE2, CGNL1, RIC8B, CNOT12, MBD6, EFEMP1, UTRN, RTL6, ZNF44,
NDST1, TMEM234, PHGDH, MYO5A, S100P, AP3S2, ALPK1, LYPD1, PROC, FANCC, ALAD, CCDC174, GRAMD2A, OPN3, MSRB1, FXYD3, PHACTR4, ZHX2, ERC2, SLC35D1, ZFP62, ABCC3, KDM2A, VPS13D, NRP2,
GRAMD4, ADIRF, RPS26, SAMD11, KIF21A, PAX9, SUSD6, KLF7, TRAFD1, PLAAT5, SDSL, TEAD2, SCPEP1, BICDL2, EXOC4, DENND4A, RRAGB, SLC48A1, ZFTRAF1, ARHGEF6, ZER1, CCDC171, WASHC3, ACTR10, FBXO7,
CACNG4, TCTN1, FEZF1, PCMTD2, ZNF561, BRD1, BCLAF3, DUOXA1, ALDH3B1, MYO5C, LHFPL3, MBNL3, TBC1D5, UST, ZKSCAN1, MAP3K8, MAB21L4, ARG2, ASCC2, RTF1, AFAP1L2, IP6K2, ZFAT, TMEM117, SYK,
SERPINA3, SLC7A1, MRPS11, P2RY2, RHOV, SERINC5, STEAP3, PARP9, TMT1A, GJB6, ARRDC2, LRAT, ZNF677, TNK1, DCTN2, AUTS2, SAP30L, FGFR2, FOXJ2, AMIGO2, IGSF3, SLC1A5, WFIKKN1, APOL6, BEX4,
FOXO6, EFS, CSNK1G1, FAM219B, ZNF384, ZKSCAN2, NXPH4, OLFML2A, LGR6, IFITM10, STEAP4, SNUPN, MAT2B, RPL35A, DHRS3, CELSR1, RPS12, FLRT2, ZNF18, PARP6, JARID2, WDR41, ID1, AGR2, CSAD,
DCAF11, SAXO2, FKBP1B, DYRK4, SLC66A3, CXXC5, KLK5, DOC2B, MYL9, ISCU, PODXL2, RPLP0, ULK2, NFATC1, EEF1D, ANKRD24, PLXDC2, FOXN1, RPL9, SYNPO, PGM2L1, TRIP4, HOXA1, CEBPG, PLEKHG1,
MTMR3, RAB3IP, CEACAM19, ZBTB39, LRP1B, VSIG10, CGB8, ORC3, PCOLCE, ANPEP, GSTP1, RNF14, CLHC1, EIF3H, RARB, GARRE1, APBB2, MVP, ACVR1B, NNT, NEO1, SGPL1, DAPK2, CCDC3, PCDHGA7,
BAMBI, ADGRL2, PTGR1, CLASP1, LGALS12, SLC44A2, ZFYVE1, KLK12, BTN3A3, FTL, GARS1, ATP9B, THSD7A, BRD3, MON2, POU2AF3, ENO3, KCND2, ANO6, TGIF1, ZNF14, SPON2, CAPNS1, ISLR2, CBFA2T3,
GSDME, KIDINS220, TIMELESS, SPTAN1, WDR19, GPX8, IGF1R, CRTC3, IGF2BP3, UBR2, PCDHGB6, PLEKHG4B, DRC3, DEF6, ACVR2B, RPL26, PLD2, ABCD4, UPK3B, TSLIG3C, RNF175, PGAP4, HS6ST2, PRSS8, SAMD9L,
KLHL30, GPR39, OS9, IRF6, COMMD3, IFI27L2, DCAF7, LZTS1, ANKRD17, ZBTB5, ATF7, BCAS3, FTH1, RASD2, CFI, LYST, OSER1, IFI16, TMEM268, TXN2, SLC3A2, FBXW4, ETHE1, PEAR1, BCL6,
COXFA4L2, FAT2, PRODH, DOCK1, SORCS2, IQGAP1, MRTFB, TBC1D2B, LITAF, APOL1, DIP2B, CCDC80, FRAS1, GPC2, YPEL3, SLCO1B1, ZNF439, PLA2R1, TRIM56, USP44, CEP162, KIAA0232, IGBP1, GTF2I, PISD,
RHBDD1, NCOR1, WDR11, MARK3, RPS29, MTIF3, KLF13, GPR161, TFCP2, YPEL1, SETBP1, DPH7, TINCR, RBSN, AHCYL2, ATXN1, KRT13, RPL37, CYP4F3, SYNE1, HOXB13, LOXL4, SDR42E1, DMGDH, CHORDC1,
TNFSF10, KRT15, ATF7IP, AP1M2, MTMR4, ECH1, LTBP3, QARS1, KLK11, LMNB2, SYTL1, MDGA1, ITGB6, SYF2, TSC1, NR2C2, TAOK3, TP53INP1, VIPAS39, ITPKC, RNF152, CELSR2, VWA2, EXD2, CPT1A,
KLHL13, PLXNB1, FBXO17, GOLGB1, EPHX3, NAALADL2, ZNF600, RNF41, SERPINB9, PLAG1, DLG1, AIG1, SCEL, SNCG, PCDHB16, HMGXB4, SERPINB6, PTPRH, NECTIN4, CIRBP, ZNF426, SFTPA2, TKFC, MUC4, ALDH6A1,
EPB41L1, TOB1, SLFN13, GPT2, ZSCAN2, LTA4H, ABCA1, DGKA, AKAP13, ZNF774, SATB1, NARS1, SLC27A1, TM6SF1, SORBS2, FGF13, ZFP90, TM2D3, ZNF407, TTLL1, TTC1, MAP2K5, TUBA1A, TMPRSS3, ZBED3,
EXOC6B, NOXA1, RPL5, DENND4C, ITGA5, ERP29, SLC25A27, ARPIN-AP3S2, XPOT, EHD2, HOXA6, TCF7L2, DISP1, CTDSP2, ACRBP, ANXA4, HNRNPA1, SSH2, PLAGL1, SHISA4, PIK3C2B, STON1, RNF213, EPRS1, VTA1,
SRP14, HECTD4, EAPP, PRX, SENP1, SLC16A14, PPOX, ZNF532, RPL3, H1-2, PLA2G6, SUGP2, GPR108, ZNF875, RPS8, SLC35E2B, CCDC159, COQ8B, DOK7, TBL1X, KRT19, SLFN5, NSG1, NEBL, FILIP1L,
STAT6, KLC1, AGO4, TSLP, MYB, GOLGA1, RALGDS, ADGRF1, FOCAD, GPRASP1, UNC5C, ADSS1, LYNX1, KMT2E, AKNA, DHX32, NOL4L, OAS1, TOM1, TM9SF1, ZNF83, PAPLN, MYO15B, RAET1G, IRF9,
EHBP1L1, UBE3B, CDKN2B, MUC16, GOLGA8G, SEMA6C, PCNX2, PTK6, NSUN7, LETMD1, CAMK1D, STAT2, TMEM266, WBP1, MYO1D, MTA3, SLC29A3, KREMEN1, KIAA1671, DIS3L, CPT1C, CREB3L1, ZNF609, MN1, MYOF,
NCSTN, MUC20, BCL9, LOC102724560, RARG, DSG3, AQR, FBXW8, MRPS27, LIMS2, SLC39A9, IL6R, SLIT3, LARP6, WIPF2, MAN2B2, CYP4F11, UBQLN2, BDKRB2, ZNF69, KDM4A, COL1A2, TMEM43, ALDH4A1, PTMS,
LDAF1, TJP1, PRKCA, KANSL1, LOC102724023, ATOH8, ABI1, NBPF4, GNG2, MAPK10, CYFIP1, MAU2, GCC1, ZCCHC7, AHNAK2, PLBD1, RPL13A, RCOR2, SEC11A, PLCH2, LRATD1, DNAL4, ARHGAP40, THG1L, PTPN9,
RFX7, FBXL20, C1RL, SRI, CALCOCO1, KCTD10, UNC5B, ATP5MC2, ING4, PLCE1, IARS1, ZNF397, MARS1, KCTD15, GPCPD1, NACC2, BMPR1B, RPL31, MFAP2, IRAK4, KIF26A, CDH13, LRRC37A3, TGFBI, GALNT2,
KLK8, WNT10A, HSPA2, KANSL3, LMO4, PFDN5, SNX29, PITPNC1, TRIM32, ZMIZ1, RPS6KA2, MARK1, EZH1, ARHGAP21, SMARCA2, ZSCAN29, RNF146, VLDLR, RPS15A, FLG, SMIM29, ARID2, EPHB2, ID2, CTSH,
KCNJ5, ZNF761, CNKSR3, SERPINB5, LRRN1, ZNF440, TRPV6, C6orf141, HOMER2, CCDC92, CGN, PIK3IP1, HOXA7, TRPV4, MBTPS1, ADAD2, PIR, CUX1, AARS1, FOXA1, CHTOP, HDAC5, THOC5, ARHGEF3, ANXA11,
USP3, GNAO1, PKN3, FOXN3, ZNRF1, KCP, DSC3, PRDM2, POU6F1, NUB1, FOXC1, MRAS, PATZ1, CALCOCO2, GRHL1, MGMT, ADAR, FSTL3, SPOCK1, PPM1E, EDAR, SVIL, YARS1, TMTC2, TMCC3,
KRIT1, RMI2, ARSD, CHMP1B, DTD1, TRANK1, GON4L, PRUNE1, ABCA12, TXNRD1, PLEKHA4, CRACD, PBXIP1, ELOF1, LHB, TSPAN11, PHF21A, SYTL2, INHBE, FBXO34, ZNF317, COLEC11, RBM4B, GCNA, HBP1,
CCDC33, WNT9A, MLC1, RNF207, TRIM16, DSCAM, SLCO2A1, VASH1, HMOX1, TRIM17, WBP1L, RNF130, PSEN1, CDC42SE1, ZFHX2, ZIM3, KRT5, SLC2A12, MAF, ZRANB3, FTO, PGLYRP4, CYP27A1, DCP1B, ZNF385A,
SLC24A1, CLMN, DDX19B, OAS2, ARIH1, B4GALT1, MPPED2, PGGHG, LRIG3, ARHGAP35, CPLANE1, ATXN7L3B, PKP1, ANXA8L1, KLC4, RNASEH2A, NBR1, PDZK1IP1, SELENOM, GLI4, CPAMD8, BPTF, ANKRA2, CKMT1A, FRMD4B,
STRA6, CYP1A1, SRGAP2, ANK2, TMEM260, KIAA0319L, MLLT10, FAM32A, CRIP3, EMP3, PTCH1, GARIN5A, CHMP4B, FBXW2, PCDHGA6, CRISPLD1, PSPH, TANC2, LGALS3, ITFG2, BRME1, IPCEF1, C1orf116, ZNF470, GBP6,
NFYA, PDLIM1, PCNX1, IL17RE, SLC25A3, TUFT1, ADH1C, TRIM38, CDC42BPB, NCOA2, C14orf132, RXRA, GSN, ASNS, IFITM1, HERC1, GNPTAB, PYROXD2, DNAJB2, XBP1, GSTZ1, B4GALNT3, FRRS1, ZNF93, NRARP,
KLK9, MAPK11, PLCB4, CDON, CASP9, KLK10, COL22A1, MMP2, CGB7, ERMAP, ALX1, ALPP, WARS1, SHMT2, SNX33, DLX3, ICA1, SPINK5, MARF1, IFNE, WHRN, CFAP57, ZNF641, ADGRF4, MZF1,
RASAL2, DCLK1, ADCY7, CDKN1B, GJB2, TP53I3, MBOAT1, GLI3, NUDT3, GABARAP, BTG2, GDF11, TMPRSS4, LTB4R, SESN2, THBS3, SCGB2B2, ANK3, CADPS, VPS39, INPP4A, CCNB1IP1, HEXA, BAZ2B, KRT4,
TP53INP2, DNAJB1, TNFRSF9, MED13L, EPB41L4A, SNX1, SUDS3, ADAMTSL5, GCLC, GPR87, IGFL1, ZNF516, TPD52L1, BIRC7, VTI1B, DCAF8, HEXIM1, DEPDC5, TIMP4, TLN2, BCAM, CHMP2A, TRIM62, NIBAN1, CSRNP2,
AP4M1, M6PR, PROM2, ARID4A, BMP1, FZR1, MLLT3, DENND2D, PTGES, RPL41, WNK1, TPT1, LRRIQ1, RPL23, FCGRT, KIF3C, CCDC146, DNMT3A, GBP2, TM7SF3, TTC9, CRMP1, YWHAH, CPLX1, ZNF608,
NQO1, CHST15, TMBIM6, RPS4X, PMM1, CKMT1B, ZFAND5, CCNDBP1, MTUS1, GALNT5, GLI1, ETS2

Down-regulated or lower (1516):
PTTG1IP CNTNAP3 MGAT5 C11orf68 ADPRS CLSPN STX2 PSMD1 MAP2K1 DUSP4 LRCH1 SNX9 KPNA4 THSD7B CGREF1 MAPK9 LOXL2 SKA3 MARS2 FABP5 DEGS1 LETM2 ERN1 HUNK EPOP
FGFR1 VIM NBPF10 WNK4 COTL1 TRNAU1AP FOSL2 SPTY2D1 ADAM19 MARCHF3 IPO5 CENPU EMC8 PDIA4 CARD11 ZW10 FHOD1 BMS1 MPRIP PER1 NAMPT SEPTIN3 TEX10 CLSTN1 APOBEC3F
ABCG2 AFDN NKX3-1 COL6A2 CAMK2N2 EPB41L5 DCLRE1B POLR3G MUSK KCMF1 ALYREF DDB1 PPIF CLCN2 ILKAP KISS1 RANBP1 SNRPG YRDC C8orf58 PDP2 CHMP7 HMOX2 SPRR2A ESR1
PHLPP2 LAMC1 GBE1 UTP4 MLXIPL WDR12 RILPL2 STS MGME1 PPM1F DDX56 SLC16A3 SPAG5 AURKA PALM2AKAP2 VEPH1 RP1L1 EDN1 CAPN2 PAK1IP1 GREB1L QTRT2 FUT8 KCNAB2 DKK1
PEX19 ANTXR2 CACNA2D3 YWHAG NRP1 SLC8A1 MND1 ADAM9 KDM1A STAC TMEM229B DNAJC3 THBS2 SLC13A3 MIX23 INA PNO1 TNFAIP3 NFE2L3 PLA2G12A LAP3 CERS1 PCGF1 ELL2 HMBS
PLK1 SGK1 ST3GAL2 BRIX1 PTN IRF2 SFXN1 STIP1 MFSD2A ITPRID2 RBFA MRPS35 MLPH CDPF1 MMP10 PCID2 ABHD10 EEF1A2 GPAT4 PET117 HDGF TASOR2 ATP11A HARS1 APP
STAMBPL1 WDR4 GGH PRPSAP1 ZDHHC5 COLEC12 ANKRD1 PTMA EIF2B5 MAML2 PRDM1 NFKBIE PLPBP LAYN SERPINE1 IL11 COPRS SLC25A20 BTG3 AIFM3 CELF1 CFAP45 ORC6 ASH2L TXN2
PCDHGC3 SLC45A3 TYMS RBIS DDX24 CPA4 CLPB FOXD1 USP36 LOX SIRPB2 MRPL32 TINAGL1 RIDA CENPV HJURP PAICS SLC19A1 JMJD6 RBM28 CENPA KPNB1 HSDL2 PSTPIP1 PRKDC
NCAPG2 PAPPA2 SETD3 DYSF PGM2 NOC2L MGLL CXCL5 EIF2A FOSL1 ADAMTS9 LGALS8 APLN DUSP6 CBR1 BCL2A1 WDR62 NOMO1 LRP8 NUP205 SAP30 SLC17A5 SF3A3 AEN FRMD4A
ASB2 C4orf54 POLE3 CACYBP WNT7A SLC9A7 NRROS RAI1 BICD2 ZBTB46 MASTL PSMC3 SEMA6A NSUN2 GDA TACC1 CCND1 ESM1 ACSL1 SMOC2 VEGFC SLBP POLR1B MICAL2 DUSP3
TNFRSF11B PEX26 RPRD1B NUP155 TM4SF1 IMMT HSPE1 U2AF1 ADARB1 HEMK2 PEG10 G0S2 PXDN IRF8 CLEC1B ALX4 XDH DZIP1 SEMA7A NOP58 SLC25A37 ARHGEF26 SNN BCAR3 UBE3C
TNFSF15 PRC1 PTGER4 RHOB PIMREG LMBR1 EIF2B1 RRBP1 IL1R2 GRB2 PHLDA1 SGO1 RASSF2 DNAJC8 SELENOT GZF1 CKS1B HCCS SPRY4 GDNF NAP1L4 PPP2R3A GSTO1 CXCL1 NT5E
USP51 TSR1 SOX9 BCAS1 QSOX2 RBM24 CCT3 ATPAF1 MYRF UFD1 RFX2 PLGRKT OTUD4 NFATC4 ZFPM2 TCOF1 MRPS17 OSMR ACER3 ARHGAP24 HPCAL1 NOP56 SAC3D1 RGMB CHST2
DNAJC5 MSANTD3 ALAS1 PPARG GTF3A MYH15 CYP2J2 CANX SHC3 SLC35G2 NCAPH FAM111B LPIN1 ANLN IGFBP4 CKAP5 KAT6A ESCO2 GFPT1 CALU HEPHL1 PTAFR DROSHA DNAJB11 THY1
BRF2 PPIH DAW1 HAS3 PDCD1LG2 UBE2S FOXK2 TOX4 P4HA1 NOP16 YBX1 EVA1C PSMD14 HSP90AB1 ARHGAP31 MCFD2 KCNN3 C2CD2L URB1 RNF26 SPRED2 GSTCD MYH10 SEC23B ATP5MF
RPL7L1 RMDN3 DCBLD2 TEX15 RSL1D1 BLTP2 LRIG1 DCTPP1 HOXB8 PSMA2 CKS2 MIS18A SAMD3 PANX1 STK32C KIF5C DLC1 ADNP2 ARHGAP29 ABCC4 USP7 NEDD4L LIPG DOCK2 ETV5
HOXB2 DOK7 ADAM8 PEX3 LRFN1 BZW1 RADIL TMEM39A ATP1A4 CASP3 PLXNA4 STX3 HMGB2 RIN2 SYNJ1 DPF3 GXYLT2 PSMD11 ADORA2B GANAB NFKB2 RRP12 PLK3 KIF16B GMNN
AATF CEP295 STRIP2 GPAT3 TSEN2 ADCY1 CCNF SHISA9 MSL3B STEAP1 CMBL JAM2 TWNK MRPL39 SWAP70 KIF4A GM2A MAPRE1 CCT7 RBM12 LRRK1 DEPDC1B C1orf52 PDLIM2 CHORDC1
PRDX1 SOAT2 PDCD5 GRPEL1 ELOA BRSK1 NEIL3 ACTL8 JPT1 GNPDA1 EFTUD2 MVD PRADC1 EOMES WDR43 HSPD1 ZFR PTPMT1 PCDHB11 ANAPC10 CHCHD3 KLF10 PPIB PDHB IL1RAP
CIITA KCNJ2 MELK IFNGR2 OSTC AFAP1L1 PRG2 TUBA4A SNX5 FNBP1 SEC14L1 ADIPOR1 LAMP3 COPS4 CDK5R1 DHX9 SYN3 UBASH3B ANXA10 LAMC2 P4HB TGFB2 PDIA6 MAIP1 TNFRSF19
NOLC1 NUP160 COL4A1 SSR3 TMEM38B HSD17B7 UBE2F PTGS2 XTBD1 TMSB4Y CHD7 AGAP1 CFAP20 PARK7 SRPX2 RRM2 NCEH1 AMZ1 SLC1A6 MEMO1 MCAM ALMS1 PUS1 RASSF10 POLR2F
PYDC1 BCCIP DPYSL2 CNN3 ZBTB2 PTPRN2 MLKL DHFR RINT1 NBPF8 NOM1 ABL2 ELOVL6 MRPL36 CUL4A EML5 FUCA1 CALR CKLF MKI67 COPS5 MACROH2A1 CCBE1 PHLDA2 SHH
GNL3 TBX2 NKRF FAM107B APMAP UTP25 COASY COX17 CSNK2A2 GTF2H5 MOCS2 TMEM63A RPP30 PFKFB4 CSF3 HSPH1 SUGT1 FKBP11 ZCCHC17 WDR74 SLC25A13 SUSD2 TRAP1 ATP1B3 SLC39A14
NTAN1 TRIML2 PIK3AP1 CPVL ATIC TAF4B PLD6 PITRM1 ATP8A2 MARCHF4 PDPK1 TNFRSF1B ZNF706 HPRT1 HMGA2 GNG11 FAM149A NHLH2 ULBP2 RWDD4 TRMT2B USP39 LAMA4 UGDH ACOX2
CHID1 PPP2R2A SYTL3 CAMK2B KIF2C SMYD2 COA7 SYNDIG1 GLRX SACS FAM89A CCND3 GART FDFT1 ZBED2 CREG1 NEXN TBX1 SCFD2 TSPAN14 TGFBR2 C17orf75 VDAC3 SLC39A8 PTDSS1
DHX33 NIBAN2 UBE2L3 FEN1 NUP88 MRPL15 RAI14 PSMA1 ZC3H12A KANK1 MYBL1 CENPN SPHK1 ANAPC15 MAPK13 ANKRD55 RRAGD TSPAN4 PRDX5 UTP11 IFI30 PSMB2 TMEM14B PPP1R7 PELO
SH3RF3 RIMS3 TOMM22 CPA2 MSH2 XRCC5 OXCT1 ITGB5 SEH1L MTCH2 SSRP1 PDHX PICALM MRPL3 STT3A ACO1 CFH EIF4G2 EVA1A EFHD2 ZHX3 TNIP1 PRNP INSYN2B DOK4
PSTPIP2 DCAF13 CDC25A TNIP3 PA2G4 EPB41L2 HSPA4 RPS4Y1 MRPS22 PNPT1 RIPK2 LOC112694756 MNX1 PSRC1 LIF NDUFV2 BARX2 WT1 C1QBP PPP3CA THBD CORO1C SOX7 PLB1 CREB5
BUB1B-PAK6 MRPL47 NRG1 ACTBL2 MAK16 P4HA2 GMPPB LARS2 NLRP3 PSMC1 AACS GLRX3 PUM3 SP140 MLEC LBR NFATC2 C11orf98 GTPBP4 IL33R ILF2 TNFRSF10A TMA7 PMM2 ZMYND8
HSPA5 NPC1 LAMA1 CXCL6 NPAS2 POLR2D GSDMC SACK1D SLC25A15 ERLIN1 PDZD2 CCAR2 CACNA1S APOBEC3C CDH2 ALDH18A1 PNMA2 LRRC8C ANO1 GTF2H1 ELMOD1 HNRNPK SPAG1 CMTM7 PRPS1L1
CRLF1 H2AZ1 USP18 ICAM1 TRIB1 ELOC TMEM62 RRS1 DAZAP1 ACOT9 RGCC VDAC1 TOR1AIP1 TBX3 MCOLN2 CWF19L2 CLDN1 FANCD2 IMMP1L GEMIN4 RORA SLC35B4 PDLIM5 HOOK2 EIF4G3
SLC23A1 UTP3 ING3 CD274 MRPL16 PPIL1 KIAA1549L CENPW E2F8 GRK5 SLC25A17 LARP4B SH3KBP1 S1PR3 GABBR2 SERPINB2 HTRA2 PLA2G3 RASSF3 EEF2K RTN4RL2 ATP5PF SH3TC2 NT5DC3 EIF3B
TRIM14 ENC1 FNDC3B GFPT2 DBNDD1 DHCR7 DAPP1 BMP2 LPCAT1 WDR53 SGMS1 SYNJ2 MRGBP CTNNB1 EHD4 IGFBPL1 CDCA5 OSR1 MCUB GAB2 SLC43A3 MTMR2 POLR3D DSCAM PSMD7
UAP1L1 DRAP1 USP48 NR1D1 TFAP2C OXGR1 RAB3B NSFL1C CLASP2 PAG1 CSE1L ERCC6L GEMIN5 EPAS1 SNAP29 NCAPG CSTF2 NPPB DYRK1A MCM4 VCL GCHFR CTSS QSOX1 ASPHD1
CLTC DENND5A CREB3L2 MAP7D3 EXTL3 SCGB3A2 DDN PPY PDGFB CD44 CSTB TDRD7 USP2 METAP1 MYO10 SERTAD4 GRWD1 RUVBL1 TEX30 SPRY1 SDCBP2 GEMIN6 PRMT3 GALNT14 PTPRE
POGLUT2 RAB29 NARS2 ACOT7 SLC20A1 EZH2 IL1A ARRB1 SHCBP1 NAA20 NOL9 NUDCD1 LDHA PI3 POLR1G DPYSL5 NBPF26 TBC1D1 EXT2 MRTO4 MIMS1 TMEM59L AK1 GINS1 ADGRF5
CD200 EPB41L4B MMP1 MSN ALKBH8 SULF2 PLAU C8orf33 PDIA5 SORBS1 SCAF4 FAM216A CENPS-CORT CXCL8 SLCO4A1 ZNF114 DDAH1 GINS4 DZIP1L SETD7 CYP51A1 MRPL18 PTPN12 PSMC3IP CCT8
SCARB1 SNRPB2 NSMAF POFUT1 ADCY4 SEC61B FSTL1 CDK12 PSMD2 SCRN1 INCENP PDE2A CYP2U1 DLL4 TNFRSF10D PLIN2 ADAMTS1 HHLA1 TUB CWC15 PRR11 EHD3 LARP1B CDS2 DHCR24
MTDH INO80C APLP1 CCDC69 CMTM3 DNMBP RAB3A SCD EIF4G1 TRMT6 JUN CDKN3 UBR5 DOCK9 EIF2B3 NANOS2 GDE1 TTL SAMHD1 XPO5 RASEF LY75-CD302 MCM8 SDHB PTGFRN
CR2 LAPTM5 COL13A1 ALOXE3 CDA PLOD1 ABCE1 P3H2 PRR36 RFTN1 UCHL3 PDLIM3 COL8A1 ETV4 RHOF ATP5MC3 PWP2 RAD54L PPID ICMT NDUFS3 NEFL LDLR ADAMTS12 RRM1
TNFRSF8 SLC25A25 HADH EXOSC2 ETS1 UBTD1 KDM3A VPS26C GYG2 SOAT1 ERRFI1 HSPA8 SLC25A19 PRMT5 IER5 AFAP1 GNA12 DDX3Y TFDP1 GRK3 DPF1 DOCK4 PNKD CBR3 AIFM1
NME1 FOXL1 KIF20A PODXL RNASE7 CSPG5 ACP7 SLC35F2 DENND2A SDC4 CHN1 RPN1 MLLT11 PGAM5 ATP5MF-PTCD1 SPRED3 IL23A DHX15 HERC5 MXRA7 EIF4A1 ZMYND11 HAS2 ADAM11 LRRC59
SASH1 PCDH10 MILR1 NCAPD3 BUB1 SDF2L1 MTRR AMPD3 EDNRA SUMO2 MED17 PREX1 FAM162A IRS1 POU2F2 ASF1B ICAM2 DONSON MAOA PGAM4 CDC45 IL36R KMO MAFF SPC25
COPB1 SH2B3 PAX8 BIRC5 AKAP12 TNFSF14 PSMC5 RAN GGCX LRRC75A BTBD19 NXT1 MRPS6 ADCY8 MPP2 DISP2 PLCXD2 IL6 EBNA1BP2 TMEM200A SEMA4D UBE2T MYO1E SRBD1 CFAP298
CCDC34 FOXJ1 BNIP3 PCMT1 EHD1 LIN54 TOMM40L SHISA2 CCDC9B STC1 COBLL1 CORO1A SRPRB APOE LCE3A HSPA4L HOXB4 MYBL2 JPH3 RAB7A EGLN3 ANO7 WDCP CD83 TIMM10
AK2 TNFRSF10B TIMM8B EIF5AL1 CCL20 TPD52L2 DYNLL1 CCDC71L CLMP FARSB EIF4E DUSP5 DGAT2 FUS PTPRM FNIP2 UTP20 TMEM71 DOCK5 DDIAS APIP NOCT ZNF511 ZNF697 NUP98
TRABD2A CEP76 PIK3R3 ANXA6 MTO1 MCM10 TIRAP FKBP4 TRDMT1 SQLE CENPI PHACTR1 APOBEC3H TFPI2 COL4A2 UBQLN1 ABCF2-H2BK1 CRIM1 GPR160 SCML2 IL1B IQGAP2 XRN2 SON CMC2
SERPINB8 DBNDD2 EREG SPNS1 TCP1 AMOTL1 DNAJB5 F3 HBEGF EED PTX3 MX1 HMGCR SPDL1 STXBP1 SLC15A1 TPM3 SMTN GOT2 DNER CTPS1 UAP1 C15orf62 CBARP NRCAM
TMX2 ANKEF1 CLDN34 MTERF3 GNL2 PGM1 HIVEP3 GLIS3 RHOA NOG IL7R NFKBIZ MAPK1 DFFA FDPS ZIC5 GPR4 PLCL2 ADM CTSC CDH4 FRMD3 LAMB1 PPP2R1B INSIG1
ABLIM3 GLIPR1 ACSL5 LAMB3 NAV3 SLC7A2 CRKL IGFBP7 PLAUR COL6A3 MAP6D1 CCNB1 TJP2 MMP8 NMNAT2 AOX1 RPF2 CCT5 RBBP7 STK10 CXCL2 SLC41A1 SOD1 SH3BP1 KIFC3
RABGEF1 PSMC2 EVI2B PPIAL4A MRPL40 CDC42EP2 PPFIA4 TRIB2 SPRY2 TBC1D4 GFM1 CIP2A RPIA MAP2K3 DCTD FAT3 DCUN1D5 IPPK TMA16 FLT1 ECD F2RL1 JPH1 BRSK2 HSP90B1
ITGA2 SCARF1 MDH1 ITGB2 TMEM158 PDE9A NUP153 CLPTM1L EXO1 USB1 HIF1A CD59 TXNRD2 NMT2 TRIM44 TEX2 ARHGAP18 DEAF1 KLF6 SLC16A1 NAF1 CFDP1 TIMP3 ASB1 TOMM5
LRRFIP1 ENO1 RDH11 NUCB2 PPM1G ALOX5AP POLG2 FERMT1 EIF5A2 RRP1B PDIA3 SSTR2 ZNF695 AK4 AEBP1 UBE2L6 OSTN INHBB SERPINA5 KCNK13 TLE4 NAT10 SLC25A4 POFUT2 ERLIN2
UTY MYL12A CSF2 VAV3 STYK1 LAPTM4B ACTN1 APLP2 CCT4 GGTLC3 TACC3 IRAK2 KL JCAD VEGFA LPIN2 HPSE RASA3 SRP68 ADRB2 LPL MAP4K4 FN1 PAXIP1 MCMBP
PROCR SFRP1 POLR2K RCL1 ZNF853 CDC123 PAX5 ADAMTS6 COL6A1 NUDT5 CCNE2 CAPRIN1 SNTA1 JOSD1 SH3PXD2A FUBP1 SH3GL2 HHAT SLIT2 BDH1 PRPF38A ARHGEF28 TCERG1 RRP36 PSME4
TIAM1 DARS2 RIPOR3 UMPS BID GMPS NDUFB3 REXO2 C12orf75 OSBP OSBPL10 PSMD13 FOXA2 SH2D5 DAB2 SMCO4 TRIM5 GTSE1 INHBA ATAD3B CCNA2 EXOSC9 SMIM11 TAC4 MALT1
SNX25 P2RX5 PLA2G4D CD74 RELT TPX2 USP53 RAPGEF3 SLC25A32 ST3GAL4 CDCP1 URB2 LYAR EFNB2 SLITRK5 PUS7 CBY1 CCRL2 TUBB6 SEC24D IL31RA GSPT1 MORF4L2 IDI1 RBX1
RIOK1 FZD4 FOXRED1 GPR153 ANXA5 AFG3L2 ATP6V1B2 DERPC EMP1 FKBP1A CCNE1 KYNU CCDC86 DNPEP SLC43A1 CABLES1 MAP3K7CL ARL4C TGM2 APOBEC3G ATG3 NTNG2 CCT6A FGFR4 SAA2
WWC2 CDCA2 SMURF2 ZWINT MYC ECE1 PPP2CB BRI3BP TUBGCP3 UPRT PTDSS2 CKAP2L KCTD14 CHAF1B STC2 WDR3 NUDC TENT4A FLII RHBDF2 GALNT18 TTC27 TRIP13 BPNT1 SEC24B
OGFRL1 RCC1 HSD17B2 UCK2 CEP85 AKR1B1 WDR77 EPHA2 TMEM230 WWTR1 NFATC2IP CGAS TXNDC5 SPART PPP4R1 TIMCC HMGCS1 PLAT SLC29A1 NFKB1 STIL CDC6 ATP5MC1 APOBEC3B CAP1
SAAL1 FLNB FABP3 RGS2 ALG8 GPAM CEMIP2 PSMD6 HSP90AA1 FLNC OAF MOK ECT2 PROKR2 SIPA1L1 SLC25A5

Gene list: GSE128730 3 V 2 NERATINIB HUMAN
Study: GSE128730
